Organism: Homo sapiens
Source: Enrichr library LINCS L1000 Chem Pert
Set type: genes differentially expressed after treatment with a drug or compound
Resource: https://clue.io/

Up-regulated or higher (45):
- AP1S1 (adaptor related protein complex 1 subunit sigma 1)
- ERGIC3 (ERGIC and golgi 3)
- DICER1 (dicer 1, ribonuclease III)
- EP300 (EP300 lysine acetyltransferase)
- NRL (neural retina leucine zipper)
- BEX4 (brain expressed X-linked 4)
- UBE2C (ubiquitin conjugating enzyme E2 C)
- ANKRD12 (ankyrin repeat domain 12)
- RASGRP2 (RAS guanyl releasing protein 2)
- TGFB1 (transforming growth factor beta 1)
- MAOA (monoamine oxidase A)
- ART3 (ADP-ribosyltransferase 3 (inactive))
- CDHR1 (cadherin related family member 1)
- DTL (denticleless E3 ubiquitin protein ligase adapter)
- GAA (alpha glucosidase)
- AKAP9 (A-kinase anchoring protein 9)
- BNC2 (basonuclin zinc finger protein 2)
- SMC1A (structural maintenance of chromosomes 1A)
- FASTKD5 (FASTK mitochondrial RNA regulator 5)
- C2orf68 (chromosome 2 open reading frame 68)
- CAP2 (cyclase associated actin cytoskeleton regulatory protein 2)
- ANKRA2 (ankyrin repeat family A member 2)
- POLD4 (DNA polymerase delta 4, accessory subunit)
- CIB2 (calcium and integrin binding family member 2)
- SYNGR3 (synaptogyrin 3)
- CROCC (ciliary rootlet coiled-coil, rootletin)
- IGHM (immunoglobulin heavy constant mu)
- TMEM97 (transmembrane protein 97)
- DBH (dopamine beta-hydroxylase)
- ZZZ3 (zinc finger ZZ-type containing 3)
- ATP6V1E1 (ATPase H+ transporting V1 subunit E1)
- GYS1 (glycogen synthase 1)
- ZZEF1 (zinc finger ZZ-type and EF-hand domain containing 1)
- GINS4 (GINS complex subunit 4)
- HSP90B1 (heat shock protein 90 beta family member 1)
- CAPRIN1 (cell cycle associated protein 1)
- CLN3 (CLN3 lysosomal/endosomal transmembrane protein, battenin)
- GAS2 (growth arrest specific 2)
- HSPH1 (heat shock protein family H (Hsp110) member 1)
- SLC25A13 (solute carrier family 25 member 13)
- SHTN1 (shootin 1)
- APEH (acylaminoacyl-peptide hydrolase)
- PTK2B (protein tyrosine kinase 2 beta)
- DDX18 (DEAD-box helicase 18)
- CD81 (CD81 molecule)

Down-regulated or lower (78):
- CES3 (carboxylesterase 3)
- NRIP3 (nuclear receptor interacting protein 3)
- COPZ1 (coat protein complex I subunit zeta 1)
- HNRNPH3 (heterogeneous nuclear ribonucleoprotein H3)
- EPHB1 (EPH receptor B1)
- PGGT1B (protein geranylgeranyltransferase type I subunit beta)
- PTK2 (protein tyrosine kinase 2)
- FZD1 (frizzled class receptor 1)
- CLN3 (CLN3 lysosomal/endosomal transmembrane protein, battenin)
- DPT (dermatopontin)
- ATF1 (activating transcription factor 1)
- IMPG1 (interphotoreceptor matrix proteoglycan 1)
- NRP1 (neuropilin 1)
- ACAA2 (acetyl-CoA acyltransferase 2)
- ALDH9A1 (aldehyde dehydrogenase 9 family member A1)
- B4GALT4 (beta-1,4-galactosyltransferase 4)
- PIN1 (peptidylprolyl cis/trans isomerase, NIMA-interacting 1)
- ALPG (alkaline phosphatase, germ cell)
- ETF1 (eukaryotic translation termination factor 1)
- ARHGAP22 (Rho GTPase activating protein 22)
- DNAJB4 (DnaJ heat shock protein family (Hsp40) member B4)
- AMACR (alpha-methylacyl-CoA racemase)
- BHLHE40 (basic helix-loop-helix family member e40)
- MTERF3 (mitochondrial transcription termination factor 3)
- CD164 (CD164 molecule)
- DLEC1 (DLEC1 cilia and flagella associated protein)
- MAP3K12 (mitogen-activated protein kinase kinase kinase 12)
- KIFBP (kinesin family binding protein)
- AHCYL2 (adenosylhomocysteinase like 2)
- APOOL (apolipoprotein O like)
- ITCH (itchy E3 ubiquitin protein ligase)
- TMEM106C (transmembrane protein 106C)
- ASB4 (ankyrin repeat and SOCS box containing 4)
- ALDH3B1 (aldehyde dehydrogenase 3 family member B1)
- CDK10 (cyclin dependent kinase 10)
- DYNLL1 (dynein light chain LC8-type 1)
- KCND3 (potassium voltage-gated channel subfamily D member 3)
- MVB12B (multivesicular body subunit 12B)
- AURKA (aurora kinase A)
- BBS10 (Bardet-Biedl syndrome 10)
- IGFALS (insulin like growth factor binding protein acid labile subunit)
- ECEL1 (endothelin converting enzyme like 1)
- RUVBL1 (RuvB like AAA ATPase 1)
- ACOX1 (acyl-CoA oxidase 1)
- BIN3-IT1 (BIN3 intronic transcript 1)
- FUT9 (fucosyltransferase 9)
- MRM2 (mitochondrial rRNA methyltransferase 2)
- OR2B2 (olfactory receptor family 2 subfamily B member 2)
- GPR161 (G protein-coupled receptor 161)
- NR1H2 (nuclear receptor subfamily 1 group H member 2)
- ITM2B (integral membrane protein 2B)
- CALM1 (calmodulin 1)
- INTS3 (integrator complex subunit 3)
- ELAVL1 (ELAV like RNA binding protein 1)
- AFF1 (ALF transcription elongation factor 1)
- OR7A5 (olfactory receptor family 7 subfamily A member 5)
- LSR (lipolysis stimulated lipoprotein receptor)
- PIK3R4 (phosphoinositide-3-kinase regulatory subunit 4)
- ASCC3 (activating signal cointegrator 1 complex subunit 3)
- ALG12 (ALG12 alpha-1,6-mannosyltransferase)
- CD33 (CD33 molecule)
- DPYD (dihydropyrimidine dehydrogenase)
- MFSD1 (major facilitator superfamily domain containing 1)
- ARID3B (AT-rich interaction domain 3B)
- ALDH7A1 (aldehyde dehydrogenase 7 family member A1)
- IL6ST (interleukin 6 cytokine family signal transducer)
- CYP39A1 (cytochrome P450 family 39 subfamily A member 1)
- ANK2 (ankyrin 2)
- HESX1 (HESX homeobox 1)
- SATB1 (SATB homeobox 1)
- TRIM2 (tripartite motif containing 2)
- IGF2R (insulin like growth factor 2 receptor)
- ARID5B (AT-rich interaction domain 5B)
- ARL3 (ARF like GTPase 3)
- H4C4 (H4 clustered histone 4)
- COX7A2 (cytochrome c oxidase subunit 7A2)
- DUSP3 (dual specificity phosphatase 3)
- CEP85 (centrosomal protein 85)

Gene list: CPC007 PC3 24H-BRD-K88198340-10.0
